Organism: Homo sapiens
Source: Harmonizome dataset LINCS L1000 CMAP CRISPR Knockout Consensus Signatures
Set type: gene perturbation
Association: gene-gene associations by differential expression of gene A following perturbation of gene B
Measurement: gene expression by L1000 assay

Increased expression (249):
CHAC1, ASS1, ASNS, PSAT1, DDIT4, STC2, ATF3, SLC7A11, CXCL8, SLC7A1, CXCL13, AOC1, RELB, PCK2, TGIF1, IFI27, WARS1, CEMIP, VCAM1, XBP1, TRIB3, GARS1, SARS1, ISG20, PHGDH,
RHOB, NIBAN1, HSPA2, ATF4, CEBPG, TSC22D3, DDIT3, SLC3A2, IFIT1, CTH, INHBA, CALB1, GPR137B, SUPV3L1, LOX, MAP1LC3B, YARS1, PTP4A1, KRT6A, SNX11, SLC7A5, SLC1A4, MICAL2, CHEK2, GABARAPL1,
QDPR, SEL1L3, OPTN, RCAN1, IFITM1, VSNL1, SNHG32, CARS1, NUPR1, ARHGEF2, ELL2, CBS, C1S, YPEL5, PSG5, HMOX1, TOX, MT1HL1, GOT1, POLDIP2, SIK1, H2AC6, MS4A1, IFI6, SAT1,
AHNAK2, INHBE, RPS4Y1, EIF4EBP1, AVPI1, MT2A, CDKN1A, HERC6, DAXX, MX1, MT1G, RUNX3, IFIT3, PI3, CFB, MTHFD2, DNAJB9, EIF1AY, GDF15, DSP, MT1E, IARS1, SLC16A1, EIF2S2, CDH17,
GPRC5A, DAB2, TRIM22, MT1H, PITX3, BUD31, EDN1, TNFRSF10B, PON2, MAFF, PERP, SMURF2, LARP6, SFN, CLTB, IFITM3, MCTP1, FGF2, ETHE1, CNOT4, ACOT7, CNTN1, UPP1, LGALS4, CALCOCO2,
IFIH1, MBD1, PMAIP1, NFE2L1, ANK2, AREG, PHLDA1, TRIM29, DKK1, CXCL2, MYO1C, UCHL1, IFI44L, ANXA1, FAM171A1, IFI35, RNF187, FOS, MMP10, FOXD1, HSPH1, AARS1, EGR1, RSAD2, AK1,
SLC2A1, CD59, BTF3P11, BIN1, PENK, EIF1, CST7, TNFAIP3, FOSL1, CEBPB, CAST, DEPP1, FMO4, TARP, PSEN1, MT1F, FBN2, RAI14, RPS27L, SLC38A1, SERPINB2, SQOR, LPAR1, BDNF, MAMLD1,
LAMP3, SERPINB1, COL11A1, SH3BP4, POPDC3, IFITM2, YIPF1, RNF167, SLC1A5, ODC1, FLT3, ABHD4, P2RX5, ZMAT3, MXI1, CCN2, COPZ2, PSAP, STMN2, OAS2, R3HDM4, NOP53, CDX1, GPX2, GADD45A,
SERPINE2, ABLIM1, DNAJB2, NPR3, KLF2, MAP1A, ALDH3B1, IRF9, SLC39A14, HOXB7, MT1X, GPA33, ERAP2, COMP, PRRG1, RGS4, CCL20, PTPRO, IFIT5, SPINK4, LY96, TSPAN1, RSL24D1, NDFIP1, PLAU,
CRYL1, TMEM47, NEBL, FABP1, RASGRP3, DAAM2, TMEM176A, UBE2L6, KLF6, MARS1, IFNGR1, RPL36, PPP1R15A, DUSP22, RELA, SERPINE1, TSG101, SULF1, PLGRKT, KDSR, ALDH8A1, SUGCT, COG5, TNFAIP8

Decreased expression (250):
ESR1, S100A8, SSBP2, KCTD12, CHI3L1, HELLS, PDLIM3, POLE2, LEF1, INSIG1, SORL1, MMP7, REEP1, LTF, FASN, ADGRF5, EIF4G1, TMSB15A, CYP4B1, HPGD, PODXL, TFAP2C, ID1, HS2ST1, MATN2,
MAOA, PCP4, HOPX, PLN, SCGB2A1, GATA2, BCHE, CLEC11A, ARHGAP29, KIF20A, TACSTD2, CP, SLC26A2, GRB14, LPAR6, DPYD, KRT7, HS3ST1, IRS1, LGR4, GTSE1, NFATC3, AMIGO2, GPX3, ID4,
NBPF10, E2F8, CCL2, ACSL1, RAB20, CMTM6, SLC39A8, ITM2A, CTSH, SERPINA1, FLNA, FUBP1, PMP22, DEGS1, RGS5, DPYSL3, NELL1, SLC43A3, PSRC1, SEMA3C, SLIT2, PBX1, NRGN, SLPI, DCLK1,
RNASE2, LDOC1, TMT1A, CASP10, DMXL2, CPM, HEY2, RAPSN, RBM47, LPCAT1, LCP1, KANK2, NLGN4X, PTP4A3, STON1, SERINC5, MTF2, ARHGDIB, RAMP1, PRR11, SPARCL1, CDC42EP4, USP7, PLCB3, CHRDL1,
CD40, NMU, SCGB1D2, ANOS1, ABCG2, CD320, DNMT1, NOTCH2NLA, ESPL1, CD14, ACAD8, CDC25B, ATAD2, KIF18B, NDNF, SDC2, ESRP2, LSM5, RAI2, MAFB, ID3, GABRE, MGP, GNA11, TIMELESS,
AEBP1, HMGN5, CPVL, FADS1, MECOM, LMNB1, RAB25, NPM3, CREBZF, NUP160, FGR, IRAK1, KRT19, EMP3, SYNM, NAA15, SRSF7, MYH11, PPARG, RIN2, PON3, ISOC1, FKBP5, SKIC2, THOC2,
ATP1B1, LYN, EDRF1, BCAT2, NFIB, FCGR2B, HMGB3, FBP1, SLC24A3, ZMIZ1, ARNT2, ELOVL6, THAP11, CHKA, ENTREP1, KIF14, KLHL23, TIMP3, MLPH, COL4A6, IL27RA, PTPRN2, PDE10A, TENT4A, TLE2,
USP22, RSRP1, FEN1, EMP2, TARDBP, CDC7, MPPED2, CDS1, PLK1, EED, TOP2A, AKAP1, MAF, FCGR2A, HNRNPA2B1, SLC27A3, AKR1B1, ARGLU1, ADISSP, RXRA, RUFY3, KRT10, GPD1L, APLP2, TMX1,
LDB2, CYTL1, SHCBP1, GINS1, FGL2, RADX, CRIP1, TMEM109, FBXW12, PDGFRL, FBXO5, CHST15, TMEM255A, MSX1, APOA1, ZNF217, CD200, TOB1, ZC3HAV1, PTPRE, CPE, ATP6V1B1, KCND3, SPRY1, CDKN2C,
NINL, DMD, LUM, CD93, MARCO, HMGN3, MNDA, SPON1, CRIP2, TADA2A, COLEC12, GPRC5C, PKIA, KCTD14, GIMAP6, PAPSS1, ADAMTS3, PAXIP1, MRTFB, SFRP1, HAUS2, EDNRA, KYNU, SOCS3, FABP5

Set: EPRS1
glutamyl-prolyl-tRNA synthetase 1 (NCBI Entrez Gene Database, 2058)
Link: https://ncbi.nlm.nih.gov/gene/2058
